Organism: Homo sapiens
Source: Enrichr library LINCS L1000 Chem Pert Consensus Sigs
Set type: genes differentially expressed after treatment with a drug or compound
Resource: https://maayanlab.cloud/sigcom-lincs/#/Download

Up-regulated or higher (244):
HSPA4L, MCL1, GNLY, GRAMD2B, VNN1, CCL5, TUFT1, NFATC3, RECK, ADCY7, GZMH, MBP, DESI2, QPRT, RAMP3, MLLT3, DIO1, GREB1, TFEC, SPINK2, EFEMP1, CILP, AKAP8L, NUP58, STX6,
HOXB5, HOXA5, TRAF5, SLC17A5, CPM, DPT, MPPED2, ANKRD28, SPINT2, DRAM1, SEC62, CDK17, PLXNC1, EIF4G3, EMP3, RNF115, HOXB6, MECOM, PLSCR3, PSPC1, SERPINE2, CYP1B1, GREM1, TPD52, CWH43,
S100A6, APOC1, NETO2, RNASE1, MGLL, GSAP, CA11, ENC1, FOXF1, NR2F2, CXCL9, CD36, ANXA9, SERPING1, RAB4A, SDC2, MAN1C1, ESR1, SLC35F2, COL4A2, CDCA4, CLIC4, NXN, CXCL12, NNT,
SESN1, GC, FKBP1B, UBE2E3, ARL4C, IGF1R, RGS10, FBN1, SPTBN1, CTSW, MFAP2, IRS1, CLK4, C1S, GLA, ATP6V0E1, NUPR1, CTSV, PLA2G7, THY1, PID1, CDK5R1, CEPT1, IL18, ADCY9,
HACD2, TXNIP, TMEM126B, ANPEP, GOLGA8H, PIM1, THBS1, ACKR3, AQP8, PTBP2, GSTM3, USP7, CERS2, CLIC2, KLHL23, DSE, ZNF586, GUCY1B1, EPB41L4B, SOCS1, PTDSS1, COL11A1, SFRP1, TSKU, ECM1,
AQP1, SCUBE2, PALLD, SPAG1, NKX2-1, IGFBP4, STAT4, ZMAT3, KCNK5, ADM, HS2ST1, PLAU, RRAS2, TPST2, FBLN1, KDM3A, TNFRSF21, TSPAN6, FNDC3B, NDNF, TNS3, MAP7, RHOBTB3, ASCL1, HNMT,
CLIC3, PHACTR2, GADD45B, CISH, NT5E, GZMB, PDE2A, INSIG1, CD34, PEX11A, DAD1, PTK7, ADGRA3, VOPP1, SGPP1, SLC39A8, CTSC, PDZRN3, HECA, LGALS1, CCNL2, CST6, YAF2, CDC50A, CCN2,
TSC22D2, ITGAE, RASA1, ORM1, TRIM36, EBP, WASF3, RARRES2, LEPROT, CCN1, TSPAN13, GPX1, RHOD, HOPX, ZFP36L2, ITM2C, SDC1, ARL8B, SPART, ID2, PBX3, PHLPP2, SLC39A6, PHLDA1, CD8A,
SCD, RYBP, BCHE, THAP11, FADS2, MARCKS, PDCD4, GAS6, MXRA7, MTCL1, KAT2B, MYB, MAP3K4, NPC2, MYO6, SLC11A2, AMIGO2, CRABP2, CITED2, C1QA, DPY19L1, BLNK, SCRN1, KRAS, SLC26A2,
RAB3GAP1, MFAP5, SHROOM2, GLS, NRIP1, PRSS12, MRPS30, ATAD2B, DCUN1D4, MAST2, TRPS1, GZMA, AOX1, FJX1, COL5A2, BRWD1, PSTPIP2, SC5D, PLOD2

Down-regulated or lower (242):
A2M, ACD, ACTA2, ADO, AGAP1, AGT, AKAP12, AKR1B1, AKR1B10, ALDH3A1, ALOX5, ANK3, ANXA1, ANXA11, AP1S1, ASNS, ATP2A2, ATP5F1D, ATP5MC2, AUTS2, BACE2, BHLHE41, BIRC3, BPHL, BPIFA1,
BTG2, BTN3A1, CADPS2, CAPN3, CBR3, CCDC86, CCNI, CD74, CD9, CDKN2A, CEACAM5, CEACAM6, CEBPB, CEMIP, CFB, CFI, CHAC1, CHI3L1, CLEC7A, COG7, COL1A2, COL6A3, CP, CS, CSRP1,
CSTA, CX3CL1, CX3CR1, CXCL14, DAXX, DDIT3, DDIT4, DEFA5, DEFA6, DGKZ, DHFR, DKK1, DLD, DLST, DMBT1, DNAJC12, DNAJC7, DNTT, DPYSL2, DTX4, DUOX2, DYRK3, EIF3F, EIF3G, EIF5,
ENPEP, F2RL1, F5, FABP5, FASTKD5, FCGR3B, FCMR, FOXC1, FPR1, FRZB, FTO, FUT8, G6PD, GALNT6, GDF15, GMDS, GNAS, HBB, HEY1, HIRA, HMOX1, HSPA1A, HSPA8, IFI27, IFIT1,
IFITM3, IL17RA, IL1RN, IPO7, ITM2A, IVNS1ABP, JAG1, JCHAIN, JUP, KAZN, KCNS3, KIFC1, KLF2, KRT17, KRT19, KRT23, KRT5, KRT7, LCN2, LDB3, LEF1, LGALS3, LGR5, LILRA2, LSP1,
LTF, MARCKSL1, MAT2A, MATN2, MBNL2, MGAM, MGP, MKNK2, MMP10, MMP7, MNDA, MRPL40, MSLN, MSRB1, MT2A, MTHFD2, MUC1, MUC4, MUC5AC, MVP, MX1, MX2, MYBPC1, MYC, MYH11,
NAMPT, NEBL, NEDD9, NFKB2, NKX3-1, NQO2, NR2F6, NRN1, NSUN5, NTS, OAS2, OLFM4, PBLD, PDZK1IP1, PFKP, PI3, PIGR, PITX1, PKM, PLAT, PLBD1, PLCL1, PLK2, PLN, PNMA2,
POLR2I, POT1, POU2AF1, PPP3CA, PRKCA, PRPF4, PRR7, PSMB8, PSMB9, PTGER4, PTN, PTPRE, RAC2, REG1A, RGS5, RIPK4, RNASET2, S100A11, S100A9, S100P, SCGB2A2, SERPINA1, SERPINB5, SET, SIRT5,
SLC16A4, SLC25A14, SLC6A14, SLPI, SORBS2, SOX9, SPARC, SPEN, SPRY2, SRSF6, SRSF7, SSBP1, STEAP1, STEAP3, SVIL, TACSTD2, TAGLN2, TALDO1, TCN1, TFPI2, THYN1, TIMM9, TIMP1, TLE1, TM4SF1,
TMC5, TNFAIP2, TNFSF10, TP63, TRIM29, TRIOBP, TSPAN1, TSPAN8, TUBB, TUBB2A, UAP1, VPREB1, WFDC2, XBP1, ZBTB20, ZDHHC6, ZFAND5

Set: Peruvoside
